# MCF7 ANDARINE 10UM 24H

Organism: Homo sapiens
Source: Enrichr library Sciplex Drug Perturbation Signatures 2025
Set type: genes differentially expressed after treatment with a drug or compound
Resource: https://jaspar.elixir.no/

Up-regulated or higher (500):
AAK1, ABAT, ABHD18, ABHD2, ABL1, ABLIM1, ACBD3, ACOT7, ACTG1, ACTR1A, ADGRG6, ADNP, ADRM1, AEBP2, AFAP1L2, AFF4, AGAP1, AHCYL2, AHNAK, AK1, AK3, AKAP1, AKAP11, ALCAM, ANKLE2,
ANKRD11, ANKRD13D, ANKRD17, ANKRD28, ANKRD36C, ANKS1A, APOLD1, AREG, ARFGEF1, ARHGAP32, ARHGAP35, ARHGEF10L, ARPC2, ASAP1, ASH1L, ASPSCR1, ATF7IP, ATP13A3, ATP5F1B, ATP6V0B, ATP6V1C1, ATP9A, ATRX, ATXN1, ATXN2,
ATXN7, BCAS3, BCAS4, BICD1, BLM, BMAL2, BMP7, BRAF, BRI3BP, CA2, CALM2, CALR, CASD1, CBFA2T2, CCDC186, CCDC85C, CCDC93, CCND1, CCNY, CCT8, CDC42BPB, CDV3, CELSR2, CENPE, CENPP,
CEP192, CERT1, CFAP97D1, CKAP5, CLPTM1, CLSTN2, CLU, CMC1, CMSS1, CMTM8, CNOT4, CNOT6L, COBL, COMMD10, COQ4, CPA6, CPSF2, CRK, CROT, CRYBG1, CSDE1, CSNK1G2, CSTPP1, CTDSP1, CTNNA1,
CTNNB1, CUX1, CWF19L1, CYB561, CYP20A1, CYRIB, D2HGDH, DCAKD, DCP2, DEK, DENND1A, DIP2B, DMXL1, DMXL2, DNA2, DNAJC15, DNAJC5, DNM2, DNMBP, DOC2A, DOCK1, DOCK4, DOCK5, DOCK6, DPP8,
DYM, ECPAS, EEIG1, EIF2S3, EIF4B, EIF4G3, EIF5B, ELAPOR1, EMC3, EMC8, EML4, EMP2, EMSY, EP400, EPG5, EPHA4, EPS15, ESR1, ESRP1, ETF1, ETFA, EXOC4, EXOC6, EYA2, FAF1,
FAM168A, FAM193A, FANCC, FBXL18, FBXW11, FGD4, FMN1, FOXN3, FUCA2, FUT8, FXR1, FYCO1, GABPB1, GALNT15, GAN, GART, GLG1, GLO1, GNA12, GNAS, GOLGA4, GOLM2, GORASP2, GPC6, GPD2,
GPHN, GPRC5A, GREB1, GREB1L, GSE1, GTF2IRD1, H2AZ2, HACD3, HDGF, HDLBP, HECTD4, HIP1, HMGB1, HOOK2, HS2ST1, HSP90B1, HSPA4, HUWE1, IGFBP4, ILRUN, IMMP2L, IMMT, INPP4B, INTS2, IRS1,
ITPK1, ITPR2, ITSN2, JARID2, JMJD1C, KAT7, KDM2A, KIAA0825, KIF13A, KIF1B, KIF20B, KMT2A, KMT5B, KPNA4, KRABD5, KRT8, KTN1, LAMP2, LARGE1, LARP1, LARP4, LARP4B, LATS1, LHPP, LMBRD1,
LPP, LRBA, LRIF1, LRPPRC, LYRM2, MACF1, MAN2A1, MANF, MAP4, MAP4K3, MAPT, MAST4, MB21D2, MCC, MCCC2, MCM4, MDM2, MDN1, MECP2, MED13, MESD, METTL21A, MGMT, MIA3, MICU2,
MKI67, MLEC, MLPH, MRPL37, MRTFB, MSI2, MSL2, MTA3, MTOR, MTREX, MTSS1, MXD1, MYBL2, MYO1B, MYO5A, MYO9A, MYOF, NAA25, NAA50, NAV1, NCAPD2, NCKAP1, NCOA1, NCOA2, NCOA3,
NEBL, NEDD4L, NEMF, NFE2L2, NIBAN2, NIN, NIPBL, NOTCH2, NPAS3, NRF1, NRP1, NSD1, NSRP1, NUFIP2, OSBPL10, OSBPL1A, PABPC1, PAFAH1B2, PALS1, PAPSS2, PARD6B, PARP4, PCBP2, PCSK6, PDAP1,
PDS5A, PDS5B, PHLDB3, PIK3R1, PITPNC1, PLEKHB2, PLXDC2, PLXNA4, PNN, POLR2L, POTEF, PPFIA1, PPM1E, PPP1CC, PPP2R3A, PPP3CA, PPP4R3A, PRICKLE2, PRKCA, PRKDC, PRMT1, PROC, PRR11, PRR14L, PRRC2C,
PRSS8, PSD3, PSMB5, PTBP2, PTK2, PTMA, PTPRF, PTPRK, PUM2, PXDN, QSER1, R3HDM1, RAB1A, RAB3GAP1, RABEP1, RAP1A, RAPH1, RBBP7, RBM3, RBM47, RBMS1, RBMX, REST, RET, REV3L,
RFX3, RHPN2, RIC1, RNF19A, RNF4, RPL14, RPL35A, RPLP0, RPS14, RPS27, RPS28, RPS6KA3, RPSA, RRBP1, RRM2, RTN3, RXRA, SAMD12, SATB2, SBF2, SCD, SDC1, SDK1, SEMA5A, SESTD1,
SETD2, SGMS1, SH3D19, SHISA9, SIK2, SIMC1, SLC12A9, SLC1A1, SLC1A5, SLC31A1, SLC35D4, SLC38A1, SLC38A10, SLC3A2, SLC6A4, SLC7A2, SLC9A7, SMG6, SMIM14, SND1, SNRPA1, SOX4, SPATS2, SPG7, SPIDR,
SPPL2A, SPRED2, SRGAP1, SRRM2, ST3GAL1, STC2, STK39, STON2, STXBP3, STYXL1, SULT2B1, SUMF1, SURF4, SVIL, SYT12, SYTL2, TAMM41, TAOK3, TBC1D9, TBL1X, TCF20, TCTN3, TENM3, TET2, TEX10,
TFF1, TGFB2, TGOLN2, THBS1, THOC7, THSD4, TJP1, TLK1, TLN2, TMOD3, TMTC2, TNFAIP8, TOM1L1, TOM1L2, TOP2B, TOP6BL, TPR, TRAF3, TRAPPC8, TRAPPC9, TRIM33, TRIO, TRPC4AP, TTC28, TTC3,
TTL, TUBA1B, TUBD1, TUSC3, TYW1, U2SURP, UBE2D2, UBE2G1, UBE2H, UBE2K, UBE3A, UBR4, UBR5, UBXN4, UGDH, UPF1, UQCRH, USP34, USP6NL, USP9X, UTP20, VKORC1L1, VPS13D, VPS45, VWA8,
WAPL, WDFY3, WWP1, WWP2, XBP1, XPO6, YY1, ZCCHC14, ZCCHC8, ZFP36L2, ZFP64, ZFPM1, ZFX, ZHX2, ZKSCAN1, ZMYM2, ZMYND8, ZNF217, ZNF367, ZNF638, ZNRF1, ZNRF3, ZRANB3, ZZEF1, ZZZ3

Down-regulated or lower (496):
DSCAM SFXN2 TAPBP FOXP1 CDH18 MFSD12 TRIM56 RPL15 PRKCE UBXN7 PARK7 SNRPD2 LLGL2 CA4 SERPINA3 RPL19 KDM3B TMEM120B TMEM178B NUP160 DIAPH2 TMED3 PER2 RPL31 PPM1D
HLA-A RPL32 URI1 STRN3 H2AX SERP1 RB1CC1 PHTF1 NOCT PBX1 UBAP2 CCSER1 ZSWIM6 ABCC5 AGAP3 SPIRE1 KAT6B TAF1 CBX3 FOXO1 MGAT4A MARVELD3 CST3 SMCHD1 TPM1
IDI1 HSP90AB1 RBM39 CTBP2 KDM7A RCOR1 AMBRA1 CRIP2 ZNFX1 ZBTB35 RSL24D1 GNB1 PDE8A EXOC6B BRD1 CRTC3 COX8A IFI6 RPS19 PI4KB RPS5 NDUFV3 VGLL4 LPCAT1 MAN1A2
VDAC2 SHISA5 TRAP1 SSR2 ATP6V1H CMIP RPL28 YWHAE SPOP SRPK2 CLDN3 MLLT10 DSTN TMEM165 PDCD4 ZNF652 CTNND2 MAP3K2 TADA3 HIF1A USP14 FN1 TSEN54 SNAP29 SLC25A1
HMCN1 TRIM28 SBNO1 PI4KA SYNJ2 MED29 SEC31A PERP LGALS3BP ADGRV1 C2CD5 ACER3 PIK3CB RALGAPA2 UBE2D3 TMED9 MRPS34 ATP5F1A FKBP3 LRP1B TPM4 CHD8 KRT18 NDUFS1 EPHA6
RPL18A GRINA EVL RNF115 CYB5B EPB41L5 GATAD1 RMND1 RANBP17 PTCD3 PLEKHA6 BRWD1 TMEM64 NDUFS4 SLC25A36 CDC42BPA PEBP1 MBD5 GNA14 MCM9 TRIM37 RBL2 PPP1R13B IQCN NRG3
MRFAP1 KLHL28 POGZ PGR HS3ST3A1 NCK1 SLC24A3 ISG15 WNK1 HACD2 USP48 SCAMP3 SMURF1 TPBG NAALADL2 ATRNL1 TOP1 ATIC CXXC5 GNPDA1 ADD1 UBC AKR1C2 MYH9 SKIL
XIAP ANK3 FGF12 KDM5A ZNF394 ARL15 CDYL CELF1 ZFP36L1 LRP10 ACTN4 RTF2 RPLP1 CPEB3 KRT19 NUCKS1 HYOU1 MYO16 SYNGR2 PEX26 MRPL13 PIKFYVE RPL23A BRCA2 CUL5
RAD18 DNAJB6 ATP2A2 ELOF1 SELENBP1 DHDDS TET3 NKIRAS2 LRIG1 IFITM3 SHTN1 LRRFIP2 TLK2 DLGAP3 RPS8 RPS21 PFN1 LDLR IGFBP5 AOPEP CCT3 HLTF DIAPH3 TFDP2 EDF1
DPYD PACS1 BCAS1 FAM174B BAZ2A MAVS NHP2 MPP7 GPR137C RAD9A UBE2M WDR26 HLA-E RAD51B ICE1 PSEN1 MORF4L2 NCAM2 ASXL1 RAB31 PGK1 RPS6KB1 EIF2AK3 DLC1 LDOC1
PARP14 YAP1 GFRA1 DHCR7 HSPB1 SF3A3 ARSD HDGFL3 CSE1L DYRK1A TBX2 STK24 SH3BGRL SPPL3 GSTO2 OSGIN2 GPATCH8 MAP7 CEP104 EIF3I ADCY1 DCPH1 TRIM25 FAM120B N4BP1
DCDC2 MAP3K4 LMBR1 PMEPA1 BAG1 SLTM PEDS1 TMED10 AKAP13 CASZ1 PPDPF TTLL10 NEK8 HEXA ZNF33A ADAMTS19 PARD3B UNC45A RUNX1 ELOVL1 TRMT2B TLE1 CHLSN TMEM164 RHOBTB3
GRB2 GALK2 ZFR EEIG2 PPP4R1 GATAD2B SPTSSB MICU1 PFKFB3 RPAP2 IGF1R HERC6 SEMA3C C1QBP SERF2 TNRC6B GRIPAP1 STARD13 ZC3H6 BRIP1 YWHAZ PKM GATA3 SLC19A1 IFI27
PFKL PPP1R12B CLIC1 CPT1A RBM23 HECW2 MAP3K3 SURF1 SUN1 SENP7 OGDH SCAF11 IDE RNF216 CBL IDH2 USP32 NR2F2 SLC25A21 LSM14A NCEH1 RAD23A FOXO3 CCNI REPS1
ATXN7L1 IBTK AP1G1 PTMS P4HB POLR2A ASCC3 CHORDC1 PPP1R12A RBPMS TCEAL4 COPE FBP1 RNF213 NR4A3 NELFB CAPZB ELOVL2 CD9 AKAP10 LOC112694756 RNF10 MTF2 CHURC1 GRHL2
RPL12 KDM2B RPL26 FYTTD1 RGS6 SCUBE2 CAMK2G APRT B4GALT1 S100A11 TM7SF2 STAT1 USP43 TMEM65 SYAP1 DYNC2I2 HELZ TEAD1 PCED1B OGG1 EIF2AK2 MKLN1 PTGES3 HS6ST3 ACACA
CAMK1D SNTB2 FZR1 CDC37 CLASP1 NHSL1 PPP1CA H2BC5 SUCO NCKAP5 SEPTIN6 RPL27A SOD1 NRCAM SMIM44 RBM8A SUPT3H SLX4IP PPP2R5C IL17RA PATJ RAD51C TRIM26 ATP5MC1 ZNF721
OTUD7B PXMP2 PDXK NUP153 FRMD5 SIPA1L1 SUCLG2 SEPTIN7 ACYP2 SOS1 TMEM150C FAM222B MIDEAS PPM1B DLG1 RPS29 CLINT1 RPL34 TRA2A PACSIN2 MACROD2 TBCA LMNA YWHAB H3-3B
MCM3AP RAB10 NINL BPTF RIGI FXYD3 UBB RACK1 RAD21 USP20 EPHA7 BLTP2 PSMD6 TASP1 CERS6 PPM1G CCDC47 DPP9 CRY2 DTNB RPL30 HERC1 STARD10 MAPKAPK5 FHIT
PAFAH1B1 RPS6 AHCYL1 HAT1 ATP2B1 SULF2 B2M VMP1 PSMC5 MOB1A MEPCE BMPR2 COX6C GTF2I RPRD2 ATAD2 SPSB1 ARF4 DNAJC1 ST8SIA6 PPM1H
